Organism: Homo sapiens
Source: Enrichr library LINCS L1000 Chem Pert
Set type: genes differentially expressed after treatment with a drug or compound
Resource: https://clue.io/

Up-regulated or higher (78):
- AASS (aminoadipate-semialdehyde synthase)
- ABR (ABR activator of RhoGEF and GTPase)
- ADH5 (alcohol dehydrogenase 5 (class III), chi polypeptide)
- AK2 (adenylate kinase 2)
- ALDH1A3 (aldehyde dehydrogenase 1 family member A3)
- ANKRD10 (ankyrin repeat domain 10)
- AP2S1 (adaptor related protein complex 2 subunit sigma 1)
- APOE (apolipoprotein E)
- AURKA (aurora kinase A)
- AURKB (aurora kinase B)
- BATF (basic leucine zipper ATF-like transcription factor)
- BBX (BBX high mobility group box domain containing)
- BSPRY (B-box and SPRY domain containing)
- C11orf71 (chromosome 11 open reading frame 71)
- C5 (complement C5)
- CAMKK2 (calcium/calmodulin dependent protein kinase kinase 2)
- CBFA2T2 (CBFA2/RUNX1 partner transcriptional co-repressor 2)
- CBLL1 (Cbl proto-oncogene like 1)
- CCDC59 (coiled-coil domain containing 59)
- CCL25 (C-C motif chemokine ligand 25)
- CCL8 (C-C motif chemokine ligand 8)
- CCND1 (cyclin D1)
- CCND2 (cyclin D2)
- CD44 (CD44 molecule (IN blood group))
- CDH3 (cadherin 3)
- CDKL3 (cyclin dependent kinase like 3)
- CENPC (centromere protein C)
- CIAO3 (cytosolic iron-sulfur assembly component 3)
- CNOT3 (CCR4-NOT transcription complex subunit 3)
- CNOT8 (CCR4-NOT transcription complex subunit 8)
- COIL (coilin)
- CTF1 (cardiotrophin 1)
- DAZAP2 (DAZ associated protein 2)
- DICER1 (dicer 1, ribonuclease III)
- DSG2 (desmoglein 2)
- ELAC2 (elaC ribonuclease Z 2)
- FOXC2 (forkhead box C2)
- HAX1 (HCLS1 associated protein X-1)
- HBB (hemoglobin subunit beta)
- HNF4G (hepatocyte nuclear factor 4 gamma)
- HOMER2 (homer scaffold protein 2)
- HSP90B1 (heat shock protein 90 beta family member 1)
- IFI44L (interferon induced protein 44 like)
- IL16 (interleukin 16)
- ISG20L2 (interferon stimulated exonuclease gene 20 like 2)
- KCND3 (potassium voltage-gated channel subfamily D member 3)
- KCNMA1 (potassium calcium-activated channel subfamily M alpha 1)
- KHSRP (KH-type splicing regulatory protein)
- KLHL26 (kelch like family member 26)
- LAP3 (leucine aminopeptidase 3)
- MELK (maternal embryonic leucine zipper kinase)
- NMT1 (N-myristoyltransferase 1)
- NOTCH1 (notch receptor 1)
- NPM1 (nucleophosmin 1)
- NPM3 (nucleophosmin/nucleoplasmin 3)
- NRIP3 (nuclear receptor interacting protein 3)
- NRP1 (neuropilin 1)
- ODR4 (odr-4 GPCR localization factor homolog)
- P4HA2 (prolyl 4-hydroxylase subunit alpha 2)
- POLD4 (DNA polymerase delta 4, accessory subunit)
- POU5F1P4 (POU class 5 homeobox 1 pseudogene 4)
- PRCP (prolylcarboxypeptidase)
- PTK2B (protein tyrosine kinase 2 beta)
- PTMA (prothymosin alpha)
- RAD50 (RAD50 double strand break repair protein)
- REG1CP (regenerating family member 1 gamma, pseudogene)
- SQOR (sulfide quinone oxidoreductase)
- TAF1A (TATA-box binding protein associated factor, RNA polymerase I subunit A)
- TAF4 (TATA-box binding protein associated factor 4)
- TBC1D1 (TBC1 domain family member 1)
- TEX10 (testis expressed 10)
- TGFB2 (transforming growth factor beta 2)
- TLCD3A (TLC domain containing 3A)
- TRPM3 (transient receptor potential cation channel subfamily M member 3)
- UBQLN2 (ubiquilin 2)
- UTP14A (UTP14A small subunit processome component)
- ZCCHC24 (zinc finger CCHC-type containing 24)
- ZNF586 (zinc finger protein 586)

Down-regulated or lower (92):
- ACSBG1 (acyl-CoA synthetase bubblegum family member 1)
- ADAM17 (ADAM metallopeptidase domain 17)
- ADM (adrenomedullin)
- AFF1 (ALF transcription elongation factor 1)
- AGPAT4 (1-acylglycerol-3-phosphate O-acyltransferase 4)
- AKAP13 (A-kinase anchoring protein 13)
- AKR1C1 (aldo-keto reductase family 1 member C1)
- ALG6 (ALG6 alpha-1,3-glucosyltransferase)
- ALX3 (ALX homeobox 3)
- AMACR (alpha-methylacyl-CoA racemase)
- ANKRD26 (ankyrin repeat domain 26)
- AP2S1 (adaptor related protein complex 2 subunit sigma 1)
- AQP1 (aquaporin 1 (Colton blood group))
- ARID3B (AT-rich interaction domain 3B)
- ARNT (aryl hydrocarbon receptor nuclear translocator)
- ASB1 (ankyrin repeat and SOCS box containing 1)
- ASMT (acetylserotonin O-methyltransferase)
- ATF7IP (activating transcription factor 7 interacting protein)
- ATP6V1C1 (ATPase H+ transporting V1 subunit C1)
- ATXN7L1 (ataxin 7 like 1)
- BAHCC1 (BAH domain and coiled-coil containing 1)
- BAHD1 (bromo adjacent homology domain containing 1)
- BCAT1 (branched chain amino acid transaminase 1)
- BCLAF1 (BCL2 associated transcription factor 1)
- BHLHE40 (basic helix-loop-helix family member e40)
- BLOC1S1 (biogenesis of lysosomal organelles complex 1 subunit 1)
- CANX (calnexin)
- CAPRIN2 (caprin family member 2)
- CCL5 (C-C motif chemokine ligand 5)
- CD209 (CD209 molecule)
- CD33 (CD33 molecule)
- CDC23 (cell division cycle 23)
- CENPM (centromere protein M)
- CLCA2 (chloride channel accessory 2)
- CLDN7 (claudin 7)
- CLXN (calaxin)
- COPZ1 (coat protein complex I subunit zeta 1)
- COQ8A (coenzyme Q8A)
- CPSF1 (cleavage and polyadenylation specific factor 1)
- CTNNA1 (catenin alpha 1)
- CUL9 (cullin 9)
- CYLD (CYLD lysine 63 deubiquitinase)
- DCAF8 (DDB1 and CUL4 associated factor 8)
- DDX3X (DEAD-box helicase 3 X-linked)
- DLEC1 (DLEC1 cilia and flagella associated protein)
- DNAH3 (dynein axonemal heavy chain 3)
- DNAH9 (dynein axonemal heavy chain 9)
- DRAM1 (DNA damage regulated autophagy modulator 1)
- EHMT1 (euchromatic histone lysine methyltransferase 1)
- FAM53B (family with sequence similarity 53 member B)
- FDFT1 (farnesyl-diphosphate farnesyltransferase 1)
- FXYD6 (FXYD domain containing ion transport regulator 6)
- GUF1 (GTP binding elongation factor GUF1)
- GZMK (granzyme K)
- HESX1 (HESX homeobox 1)
- HFE (homeostatic iron regulator)
- HLA-DMA (major histocompatibility complex, class II, DM alpha)
- HTR3A (5-hydroxytryptamine receptor 3A)
- ID4 (inhibitor of DNA binding 4)
- IDH1 (isocitrate dehydrogenase (NADP(+)) 1)
- IDH2 (isocitrate dehydrogenase (NADP(+)) 2)
- IL4R (interleukin 4 receptor)
- KDSR (3-ketodihydrosphingosine reductase)
- KIAA0509
- LDLR (low density lipoprotein receptor)
- LINC01565 (long independently transcribed non-coding RNA 1565)
- LPGAT1 (lysophosphatidylglycerol acyltransferase 1)
- MAPKAPK2 (MAPK activated protein kinase 2)
- MVB12B (multivesicular body subunit 12B)
- NALF2 (NALCN channel auxiliary factor 2)
- NOSIP (nitric oxide synthase interacting protein)
- NPRL2 (NPR2 like, GATOR1 complex subunit)
- NPRL3 (NPR3 like, GATOR1 complex subunit)
- NQO2 (N-ribosyldihydronicotinamide:quinone dehydrogenase 2)
- NTRK2 (neurotrophic receptor tyrosine kinase 2)
- OR2W1 (olfactory receptor family 2 subfamily W member 1)
- OXSM (3-oxoacyl-ACP synthase, mitochondrial)
- PCM1 (pericentriolar material 1)
- PLXNA1 (plexin A1)
- POP4 (POP4 ribonuclease P/MRP subunit)
- PPP2R5D (protein phosphatase 2 regulatory subunit B'delta)
- PTPN1 (protein tyrosine phosphatase non-receptor type 1)
- PTPRA (protein tyrosine phosphatase receptor type A)
- RAC2 (Rac family small GTPase 2)
- RPL18 (ribosomal protein L18)
- SEC61A2 (SEC61 translocon subunit alpha 2)
- SIKE1 (suppressor of IKBKE 1)
- SLC22A1 (solute carrier family 22 member 1)
- SNTB2 (syntrophin beta 2)
- SSTR3 (somatostatin receptor 3)
- STAT3 (signal transducer and activator of transcription 3)
- TP53BP1 (tumor protein p53 binding protein 1)

Set: CPC013 A375 6H-np-009169-10.0
